Organism: Homo sapiens
Source: Harmonizome dataset LINCS L1000 CMAP CRISPR Knockout Consensus Signatures
Set type: gene perturbation
Association: gene-gene associations by differential expression of gene A following perturbation of gene B
Measurement: gene expression by L1000 assay

Increased expression (250):
GAPDH, IKBKE, LCN2, CDH3, ZDHHC6, TIMM22, CASP10, HOPX, MYCN, WT1, COMMD8, POLG2, FABP6, DNMT3A, TMEM14B, DOK5, TNNT1, COQ8A, CSTA, FOLR1, DUOX2, SDHAF3, PSPH, GLOD4, SRGN,
RPS5, TMEM38B, HMGN4, FABP7, DCK, DPYD, LGALS2, POLE2, PSMB3, F2RL1, MAD2L1, LGALS4, TFF3, POSTN, CCL20, GUCY2C, BCL11A, CDK14, GALNT3, CCR2, RPL36, EPHB2, PDZK1IP1, SLC17A3, GATA6,
ICAM2, NQO2, HS3ST1, DPEP1, RBX1, RPL29, BBOX1, PLPPR1, SMYD3, S100A9, DEPP1, DYRK4, SULT1C2, ARHGDIB, OLFM4, SUPV3L1, SUMO3, PITX3, LGALS13, S100A8, HBB, LGALS3, AOC1, CAPG, NTS,
CALB2, ZBTB18, MDFIC, TSPOAP1, CD48, PRKCQ, SUV39H1, CA9, NDUFB5, SLN, MRPL58, S100A12, LSM5, CD38, ACAT2, UMOD, RPS17, SPC25, DYNLT1, FXYD2, GCA, CALB1, RRAS2, MYB, ZDHHC13,
CRIPT, DSCC1, GGT1, RAB25, NEIL3, HDAC9, MRPL48, FERMT1, BPIFA1, ALOX5AP, VTCN1, REG1A, TRMT61B, CEP55, LSM1, COMMD9, MGAM, GLO1, NFU1, RLN1, DLGAP5, KRT81, GPN1, LTA4H, CEMIP,
DMBT1, HLA-F-AS1, NEK2, ITGA4, ATRAID, ADGRE1, CSTB, IL32, PYCARD, AK4, RPA3, PCOLCE2, CALML4, RPL10A, MRPL11, CUBN, ERAL1, DCXR, OIP5, GPA33, NIPSNAP2, TEX30, NDUFA3, APOBEC3G, NREP,
CASP2, MAL, ENC1, COX7A2, EMX2, PPP3CB, ELANE, BIRC5, NIT2, ADRA2A, ZBED8, DUSP11, ADAP1, VBP1, NPHS2, ATP5F1C, ERBB4, ACTA2, GSTO1, IL2RG, SMAGP, RSL24D1, EAF2, NUDT2, TIMM9,
IFT57, ACTL6A, TFEC, SLC47A1, IGFBP2, RAD51AP1, COL1A2, NOL11, COMMD10, NSL1, PSRC1, GADD45GIP1, IPO13, TTN, CDC42EP3, CD3D, RPA2, SLC12A1, CIAO3, SIVA1, STEAP1, ADSL, LRRC17, PEX2, MT1E,
IFT52, RWDD2B, PNMA2, REG1B, SINHCAF, SPINT2, TP53I3, EAPP, AKR1A1, MCUB, CDH16, ANXA4, MRPL44, H1-3, SUMO4, RPL5, DENND1B, RPL13A, PODXL, CYP17A1, KIF15, NSG1, ABHD14A, MKKS, SELENOW,
PARPBP, XCL1, ANAPC15, SUCLG1, MYBPC2, TMEM176A, COA3, TSPAN6, COX7A1, DEFA5, SLC22A8, PLGRKT, SMYD2, GYPC, MYOZ1, NUPR1, MXI1, ALDOB, ATP10B, RGS10, NOX1, BICD1, PDSS1, EVI2A, HLA-DOB

Decreased expression (250):
MBD1, GNAS, IFI27, MX1, IFI44L, NEAT1, TCIM, CA2, SIDT2, NBPF10, DNAJA3, ISG15, DYNLL1, BST2, LAMB1, PCDH9, TSPAN13, AKR1C2, CADM1, MAP7, MTUS1, IRS2, HSPA1A, AZGP1, SYNGR3,
IFIT1, TM9SF3, GOLGA8A, VCL, SORBS1, NID1, IL6ST, STOM, TNFRSF10B, BRD4, TPBG, APOD, PDZD2, KRT14, HMOX1, MIR22HG, FN1, ARHGEF12, G0S2, NPIPA1, TSPYL5, TIMP3, REEP1, MCOLN1, DST,
JMJD6, SLC7A5, LEF1, OAS3, SCUBE2, COL15A1, ATF3, SLC26A2, F13A1, RGCC, MAF, NEFH, HMBOX1, OAS1, PSD3, PKD1P1, TSC22D2, CSAD, ABCA8, PTCH1, EIF5B, ZNF281, ACADVL, SIK1, GPM6B,
PLTP, GABARAPL1, NPY1R, IGF1R, COL9A3, TBC1D8, ADGRG2, CLU, HSPB8, EGR3, HSPH1, HERC6, FOSB, RET, IRF7, ZKSCAN1, IFI6, IVNS1ABP, PNN, MGLL, PROS1, ID1, AKR1C1, INSR, KLF9,
TENT5A, RND3, OAS2, CHST15, SEC62, ITIH5, S100P, HEY1, DNAJC12, COL7A1, NAA15, SYBU, ASAP1, MCL1, EGR1, SFN, KIF5B, HNRNPA1, DNAJA1, POLR2D, TBX3, KLF6, STARD13, EGR2, AKAP12,
LAMC1, SETD5, DOCK9, PERP, TCF4, HEATR1, PER2, SRSF5, THOC2, ACKR3, LRRFIP1, HSPA4L, FOXO1, GAREM1, NR4A2, CRISPLD2, MAN1C1, SAT1, RGS1, ENTPD4, PER1, DENND5A, SRRT, RHOBTB3, UBR5,
XAF1, CD81, FUS, IGF1, CLDN1, PLEKHA5, BRD2, NR4A1, PPP1R15A, ESF1, FKBP11, ZCCHC2, GRIA2, SOX4, CPE, NFIB, PSAP, ANKRD11, ACSL1, STAT1, FLRT3, TUBB2A, DDX3X, SIK3, MAN2A1,
DNAJC6, PLD3, TRPS1, TWIST1, GOLGB1, SLC20A1, RAD23B, COL4A2, BASP1, ACACB, KLF5, SERPINI1, SMARCA2, SLC43A3, HECA, AKIRIN1, HLA-DPA1, UCP2, KLF4, CEP350, PCSK6, CDIPT, JAK1, MPDZ, RGS5,
LAMA4, RCAN2, CD40, ELF1, RBMS1, STIP1, TFAP2C, MCAM, HECTD4, YBX3, PPIG, MMD, BAG3, CDC37, SCARB2, CPB1, BCL6, EPB41L3, SOBP, MARF1, FNBP4, ADCY1, PIP, BAZ2A, A2M,
SYCP2, NCOR2, CCNL2, SCGB2A2, GOLIM4, OLFML2A, ABAT, ZNF91, ABCG1, MAP1LC3B, STK10, SEC14L1, ACTN1, PICALM, HSPA6, DNAJC1, NXF1, PHACTR2, SLC38A1, HSD11B1, CHKA, ECPAS, ARAP2, FBLN1, CPM

Set: SIGLEC14
sialic acid binding Ig-like lectin 14.  (NCBI Entrez Gene Database, 100049587)
Link: https://ncbi.nlm.nih.gov/gene/100049587
